Gene set: Trimetrexate_A-172
Species: Homo sapiens
Database: Harmonizome dataset Tahoe Therapeutics Tahoe 100M Perturbation Atlas
Description: Trimetrexate perturbation in A-172 cell line (Tahoe Therapeutics)
Set type: drug perturbation
Association: gene-drug perturbation associations by differential expression of gene following drug perturbation
Measurement: gene expression by RNA-seq

Increased expression (100):
- TMSB10 (thymosin beta 10)
- CDH13 (cadherin 13)
- ABCA1 (ATP binding cassette subfamily A member 1)
- CENPF (centromere protein F)
- POTEF (POTE ankyrin domain family member F)
- DST (dystonin)
- RHOBTB3 (Rho related BTB domain containing 3)
- GAPDH (glyceraldehyde-3-phosphate dehydrogenase)
- GLIS3 (GLIS family zinc finger 3)
- PALM2AKAP2 (PALM2 and AKAP2 fusion)
- AKAP12 (A-kinase anchoring protein 12)
- MT2A (metallothionein 2A)
- CYTH3 (cytohesin 3)
- TRIO (trio Rho guanine nucleotide exchange factor)
- TFPI (tissue factor pathway inhibitor)
- COPA (coat protein complex I subunit alpha)
- PBX3 (PBX homeobox 3)
- HERC4 (HECT and RLD domain containing E3 ubiquitin protein ligase 4)
- HSP90AA1 (heat shock protein 90 alpha family class A member 1)
- TTC3 (tetratricopeptide repeat domain 3)
- FNDC3B (fibronectin type III domain containing 3B)
- WWTR1 (WW domain containing transcription regulator 1)
- HSP90AB1 (heat shock protein 90 alpha family class B member 1)
- ITGA2 (integrin subunit alpha 2)
- PTPN14 (protein tyrosine phosphatase non-receptor type 14)
- ANKRD11 (ankyrin repeat domain 11)
- YWHAZ (tyrosine 3-monooxygenase/tryptophan 5-monooxygenase activation protein zeta)
- SH3RF1 (SH3 domain containing ring finger 1)
- DCBLD2 (discoidin, CUB and LCCL domain containing 2)
- NAV2 (neuron navigator 2)
- CD44 (CD44 molecule (IN blood group))
- NUCKS1 (nuclear casein kinase and cyclin dependent kinase substrate 1)
- TOP2A (DNA topoisomerase II alpha)
- NEK7 (NIMA related kinase 7)
- PDLIM5 (PDZ and LIM domain 5)
- SLC4A7 (solute carrier family 4 member 7)
- EXT1 (exostosin glycosyltransferase 1)
- TIMP2 (TIMP metallopeptidase inhibitor 2)
- ADAM9 (ADAM metallopeptidase domain 9)
- MB21D2 (Mab-21 domain containing 2)
- RASAL2 (RAS protein activator like 2)
- PICALM (phosphatidylinositol binding clathrin assembly protein)
- HNRNPA2B1 (heterogeneous nuclear ribonucleoprotein A2/B1)
- ASPH (aspartate beta-hydroxylase)
- PODXL (podocalyxin like)
- CALM2 (calmodulin 2)
- GARS1 (glycyl-tRNA synthetase 1)
- LHFPL6 (LHFPL tetraspan subfamily member 6)
- SMC4 (structural maintenance of chromosomes 4)
- CEP55 (centrosomal protein 55)
- LRRFIP1 (LRR binding FLII interacting protein 1)
- BCL2L1 (BCL2 like 1)
- VCL (vinculin)
- ASPM (assembly factor for spindle microtubules)
- JMJD1C (jumonji domain containing 1C)
- ERBIN (erbb2 interacting protein)
- DOCK5 (dedicator of cytokinesis 5)
- ABL2 (ABL proto-oncogene 2, non-receptor tyrosine kinase)
- ZNF148 (zinc finger protein 148)
- LHFPL2 (LHFPL tetraspan subfamily member 2)
- CSTB (cystatin B)
- PPFIBP1 (PPFIB scaffold protein 1)
- OGA (O-GlcNAcase)
- AKT3 (AKT serine/threonine kinase 3)
- ASH1L (ASH1 like histone lysine methyltransferase)
- GSK3B (glycogen synthase kinase 3 beta)
- YWHAG (tyrosine 3-monooxygenase/tryptophan 5-monooxygenase activation protein gamma)
- PFN1 (profilin 1)
- HELZ (helicase with zinc finger)
- TMSB4X (thymosin beta 4 X-linked)
- GDI2 (GDP dissociation inhibitor 2)
- SUCO (SUN domain containing ossification factor)
- ARHGAP5 (Rho GTPase activating protein 5)
- MBNL1 (muscleblind like splicing regulator 1)
- EIF4G2 (eukaryotic translation initiation factor 4 gamma 2)
- CKAP5 (cytoskeleton associated protein 5)
- MSN (moesin)
- SMAD3 (SMAD family member 3)
- FSD1L (fibronectin type III and SPRY domain containing 1 like)
- MAP1B (microtubule associated protein 1B)
- ASAP1 (ArfGAP with SH3 domain, ankyrin repeat and PH domain 1)
- SPIDR (scaffold protein involved in DNA repair)
- SETD5 (SET domain containing 5)
- SLC39A11 (solute carrier family 39 member 11)
- HNRNPDL (heterogeneous nuclear ribonucleoprotein D like)
- EZR (ezrin)
- PTK2 (protein tyrosine kinase 2)
- CAMSAP2 (calmodulin regulated spectrin associated protein family member 2)
- ALCAM (activated leukocyte cell adhesion molecule)
- RPS24 (ribosomal protein S24)
- LAMC1 (laminin subunit gamma 1)
- P4HB (prolyl 4-hydroxylase subunit beta)
- NF1 (neurofibromin 1)
- LRRFIP2 (LRR binding FLII interacting protein 2)
- INTS6 (integrator complex subunit 6)
- SEC31A (SEC31 homolog A, COPII component)
- DIAPH3 (diaphanous related formin 3)
- FNIP2 (folliculin interacting protein 2)
- SERPINB6 (serpin family B member 6)
- KLF12 (KLF transcription factor 12)

Decreased expression (100):
- IGFBP3 (insulin like growth factor binding protein 3)
- AHNAK (AHNAK nucleoprotein)
- LOX (lysyl oxidase)
- THBS2 (thrombospondin 2)
- SERPINE1 (serpin family E member 1)
- COL5A1 (collagen type V alpha 1 chain)
- ABI3BP (ABI family member 3 binding protein)
- FN1 (fibronectin 1)
- MX2 (MX dynamin like GTPase 2)
- RSAD2 (radical S-adenosyl methionine domain containing 2)
- ADAMTS6 (ADAM metallopeptidase with thrombospondin type 1 motif 6)
- FBN1 (fibrillin 1)
- RIGI (RNA sensor RIG-I)
- ZBTB20 (zinc finger and BTB domain containing 20)
- HLA-B (major histocompatibility complex, class I, B)
- NDRG1 (N-myc downstream regulated 1)
- SPARC (secreted protein acidic and cysteine rich)
- LOXL2 (lysyl oxidase like 2)
- HSP90B1 (heat shock protein 90 beta family member 1)
- RBMS3 (RNA binding motif single stranded interacting protein 3)
- FLNA (filamin A)
- ANXA2 (annexin A2)
- FLNB (filamin B)
- SOD2 (superoxide dismutase 2)
- ERRFI1 (ERBB receptor feedback inhibitor 1)
- SLC38A1 (solute carrier family 38 member 1)
- FTH1 (ferritin heavy chain 1)
- ELL2 (elongation factor for RNA polymerase II 2)
- TPM4 (tropomyosin 4)
- VIM (vimentin)
- SCD (stearoyl-CoA desaturase)
- COL5A2 (collagen type V alpha 2 chain)
- SLC5A3 (solute carrier family 5 member 3)
- PARP14 (poly(ADP-ribose) polymerase family member 14)
- JUN (Jun proto-oncogene, AP-1 transcription factor subunit)
- STC1 (stanniocalcin 1)
- ZC3HAV1 (zinc finger CCCH-type containing, antiviral 1)
- IFI16 (interferon gamma inducible protein 16)
- PABPC1 (poly(A) binding protein cytoplasmic 1)
- RNF213 (ring finger protein 213)
- IFIT2 (interferon induced protein with tetratricopeptide repeats 2)
- ADAR (adenosine deaminase RNA specific)
- CCND1 (cyclin D1)
- DDIT4 (DNA damage inducible transcript 4)
- CD109 (CD109 molecule)
- TNIP1 (TNFAIP3 interacting protein 1)
- COL1A2 (collagen type I alpha 2 chain)
- NAV1 (neuron navigator 1)
- IFIT3 (interferon induced protein with tetratricopeptide repeats 3)
- SEMA5A (semaphorin 5A)
- IFIH1 (interferon induced with helicase C domain 1)
- IFITM1 (interferon induced transmembrane protein 1)
- BACE2 (beta-secretase 2)
- SP100 (SP100 nuclear body protein)
- ARHGEF10 (Rho guanine nucleotide exchange factor 10)
- INSIG1 (insulin induced gene 1)
- KCNQ5 (potassium voltage-gated channel subfamily Q member 5)
- SEPTIN9 (septin 9)
- DPYSL3 (dihydropyrimidinase like 3)
- TNS3 (tensin 3)
- DLG1 (discs large MAGUK scaffold protein 1)
- HLA-C (major histocompatibility complex, class I, C)
- SLFN5 (schlafen family member 5)
- TPM1 (tropomyosin 1)
- WARS1 (tryptophanyl-tRNA synthetase 1)
- SQSTM1 (sequestosome 1)
- PSD3 (pleckstrin and Sec7 domain containing 3)
- DEPP1 (DEPP autophagy regulator 1)
- PGK1 (phosphoglycerate kinase 1)
- AFAP1 (actin filament associated protein 1)
- MXRA5 (matrix remodeling associated 5)
- POLR2A (RNA polymerase II subunit A)
- LDLRAD4 (low density lipoprotein receptor class A domain containing 4)
- IFITM3 (interferon induced transmembrane protein 3)
- LMAN1 (lectin, mannose binding 1)
- KLF7 (KLF transcription factor 7)
- TAGLN2 (transgelin 2)
- SLC6A6 (solute carrier family 6 member 6)
- TRIM22 (tripartite motif containing 22)
- MYADM (myeloid associated differentiation marker)
- SMIM44 (small integral membrane protein 44)
- ZMYND8 (zinc finger MYND-type containing 8)
- ZFP36L1 (ZFP36 like 1 zinc finger CCCH-type)
- EPAS1 (endothelial PAS domain protein 1)
- CACNA2D3 (calcium voltage-gated channel auxiliary subunit alpha2delta 3)
- CAVIN1 (caveolae associated protein 1)
- LMNA (lamin A/C)
- PLAUR (plasminogen activator, urokinase receptor)
- SUCNR1 (succinate receptor 1)
- COL6A1 (collagen type VI alpha 1 chain)
- ACTG1 (actin gamma 1)
- SDC4 (syndecan 4)
- SLC39A14 (solute carrier family 39 member 14)
- DKK3 (dickkopf Wnt signaling pathway inhibitor 3)
- HSPA5 (heat shock protein family A (Hsp70) member 5)
- TENM3 (teneurin transmembrane protein 3)
- HNRNPH1 (heterogeneous nuclear ribonucleoprotein H1)
- AUTS2 (activator of transcription and developmental regulator AUTS2)
- ARL4C (ARF like GTPase 4C)
- P4HA2 (prolyl 4-hydroxylase subunit alpha 2)
